Alpha-Estradiol
Homo sapiens, Enrichr library LINCS L1000 Chem Pert Consensus Sigs

Set type: genes differentially expressed after treatment with a drug or compound
Resource: https://maayanlab.cloud/sigcom-lincs/#/Download

Up-regulated or higher (250):
NFKBIA, DTL, MYBL2, GINS1, APOD, RBP4, LEFTY1, ACSL1, RPP38, MRPS16, PQBP1, NPM3, SLC25A46, MTCH2, JPT1, IER3, B4GAT1, POLR2D, OLFM1, EXO1, SLC25A15, EIF2S1, DVL1, NUP43, AMPH,
CCND1, NRN1, PEBP1, CDCA8, CSK, NCAPG, HNRNPAB, PEX3, WNT5A, MRPS2, NRGN, CENPU, CEBPA, MCM10, TMEM177, TMEM158, PUS3, UTP14A, NR2F6, TUBB2A, SLC25A32, MCM3, PROM1, P2RX5, ADCY1,
SUV39H1, PAX5, MMP3, IER5, ATAD2, SSBP1, PCGF2, SLC3A1, CMC2, LASP1, CDCA4, GRIA2, NDC1, POLR3K, LAGE3, TUBG1, TBC1D31, MRPL12, CBR3, CCNA2, BIRC5, ZBTB16, PRPF4, NAT1, PRPF19,
POLE2, RPS6KA1, NPY1R, ERLIN1, BST2, TROAP, SOBP, EIF3B, PPRC1, ASB13, CDT1, CSPG5, JADE2, PLEKHF2, EXOSC2, SECTM1, PSMB1, MS4A1, ESD, LSM2, TIMM9, RFC5, BRCA1, SPOCK1, PCNA,
CDK1, NR2F2, KRT10, CLTA, POLE3, PEX11A, HAL, NAV3, STMN2, STX1A, EED, POLG2, SRM, DDX39A, CCP110, SAC3D1, SLC37A4, RNPS1, G0S2, YWHAB, EEF1A2, FAM216A, PPIF, TUBB4B, CDCA3,
COL10A1, SH2B2, BARD1, MAPT, PDZK1, CCDC86, PRKD3, MGP, TRIAP1, EREG, MYH11, CTPS1, SMAD1, CDC7, DAXX, EGR3, RTN1, SCO2, NCAPH, EHD1, MYBL1, CXCL14, TUBB3, NCALD, RFC3,
EIF4G1, TSC22D2, TFRC, CD79B, SLC17A7, DCTPP1, ELANE, TEX30, MMD, THAP7, ADM, FANCA, TUBA4A, CDKN3, PLK1, HELLS, RMI1, HOXC6, MCM2, PIP4K2B, POLR2I, GTSE1, KLF10, UBE2S, ASF1B,
TMEM223, SRSF7, BAZ1A, GRB14, PLPPR1, RRM1, PLN, CYP26B1, GNA11, TFF1, IMP4, KAT6A, ICMT, RUFY3, CXCL12, CDC25A, SLC1A1, TXNDC9, PA2G4, PAQR4, PRIM1, PNP, PPIH, NUDT1, FHOD1,
MAT2A, LBP, NOP56, CCNE2, KYNU, TMPO, IRF8, FABP1, BOP1, FKBP5, MKI67, TUBGCP4, ISG15, STIMATE, TKT, GEMIN6, YTHDF2, CDC45, CUTC, TACC3, SURF2, KIFC1, PDGFC, DSCC1, FOSL1,
CORO1C, GTF3A, NXT1, TUBA3D, AURKA, GSPT1, EXOSC7, RANBP6, EXOSC4, HOXA10, DNA2, CXCL1, CST6, CCNF, TLR4, LAT2, GINS2, ZFP36L1, CCDC85B, MCM6, NOP16, SPC25, NPTX2, FEN1, PSMB3

Down-regulated or lower (246):
EIF2AK3, LAPTM4A, SCP2, SCPEP1, TPP1, FTH1, SELENOW, KLHL24, CTNNAL1, CCDC28A, PGGHG, CSRP2, PELI2, NUPR1, RNMT, BECN1, SARAF, ACLY, NFE2L1, BTG1, KRT6B, PIK3IP1, LBH, AMIGO2, SFRP1,
ARMCX3, HSPA5, CASP10, G3BP1, FN1, NR1H2, SLC7A11, KRT13, ARMCX2, COL14A1, ABCG1, TNFSF10, MAN2A1, TNNT1, ST3GAL5, KRT5, EHF, HSPA6, MLPH, TUFT1, RTN2, SYNGR3, ARMCX1, GMPR, HYOU1,
FSTL1, ATF3, BEX4, FCGBP, TNNC2, PPP1R15A, CLDND1, MAGI2, ANXA1, ACTC1, ATP6V1G1, CRYAB, TCTA, RNF103, POSTN, CANX, HSPA1A, ST6GALNAC2, TES, ID4, TGIF1, TMSB15A, CLU, INSIG1, COL1A2,
NEFM, DNAJB9, SAT1, SEL1L3, ABHD4, MYO10, KRT19, YPEL5, S100A14, IDH1, TMEM230, IL15, FBN2, CCNG2, SH3BGR, PTPRK, MXI1, LTBP2, CCN2, CBLB, EPHX2, COG5, MATN2, CD55, TSC22D3,
NTS, SIK1, EIF1AY, AHCYL2, ATP2C1, HBP1, COL4A5, RGS2, SQSTM1, CHAC1, FOXO4, EGFL6, PLEKHB1, SERPINE2, CYB5R1, FST, GULP1, RAB5B, TPM4, LPAR6, MLLT11, EDEM1, PINLYP, NSG1, NEDD9,
PLAT, PCBD1, ADA2, TPD52, PENK, MSN, PLD3, NRCAM, KRT6A, SPATA20, SLC2A10, PERP, HSP90B1, ANO1, IL36G, APOC1, LXN, BCAM, ERBB4, CEMIP2, GALNT7, GSAP, FMOD, DDIT3, GAB2,
BTG2, PBXIP1, KRT14, RCBTB2, SLC3A2, BTN3A1, CAPN2, TP53, WIPI1, TXNIP, PTN, S100A6, SFRP4, NID2, ZKSCAN1, KRCC1, ZBED2, FNDC3B, MBNL2, HERPUD1, AMPD3, CAPRIN2, RBP1, C1QB, RBCK1,
ADAMTS1, SDCBP, ANKRD10, MAGED2, GOLPH3L, VIM, PRUNE2, GOLGA5, DLD, HLA-DQA1, GPSM3, GATA6, LRRC17, ZFAND5, ALDH4A1, GAS6, ACADVL, HDGFL3, P4HA2, HMGCS1, EDN1, AGR2, AKR7A2, GSDME, SEL1L,
CREB3L2, SST, PSAP, STK38L, ALDH1A1, ABCC5, DDIT4, MEIS2, WBP2, CDK5RAP3, DAZAP2, C1QA, SERPINH1, EFEMP1, MAP1LC3B, PDE4DIP, NLRP2, DSP, CD163, ATP11B, CSRP1, SLC16A4, CHI3L1, NBR1, SRPK2,
DCTN6, CDH1, ERBB3, ASNS, SELENOP, LGALS8, TRAPPC6A, PPIB, PCP4, PDZD2, TMEM50B, CAP2, NPC1, CRELD1, ME1, SH3YL1, AQP3, CADM1, GOLGB1, THBS2, HMOX1
